Set: WDR83OS
Organism: Homo sapiens
Source: Harmonizome dataset CM4AI KOLF21J CRISPRi Gene Perturbation Atlas
Set type: gene perturbation
Association: gene-gene perturbation associations by differential expression of gene A following perturbation of gene B
Measurement: gene expression by RNA-seq
WD repeat domain 83 opposite strand.  (NCBI Entrez Gene Database, 51398)

Increased expression (191):
OIT3, GAD2, ZNF804B, HTR3C, NEU4, GPR83, VIT, CARD16, LAIR1, NUDT18, TEX35, NOD2, ADAMTS15, TBPL2, POM121L2, CCDC38, C10orf105, ABCC9, GLRA1, P2RY2, SCN3A, ADAMTSL2, PRR22, EIF2S3B, HGD,
DNASE1L2, DDN, GLYAT, RAX, ADAM32, OR10A5, OSR2, C8orf74, MEIKIN, TTLL8, EDDM3A, SIGLEC7, RFPL3, TCAF2, GIMAP2, C19orf67, MFAP5, OR51D1, TLX2, LILRB5, DUSP10, SPDYE11, SCG2, NTRK2, ALG10B,
C9, OR7D2, FAM228A, VSIG8, GOLM1, FMOD, PNLIPRP3, ROPN1B, H3-5, CCN3, CIROP, H2AC1, CCDC197, H3C14, CFAP97D2, PCK1, TACR2, TBX21, ELAVL4, SLFN14, TNFRSF19, CLEC3A, GOLGA6L4, C1orf162, CDK8,
LOC124906010, TPTE, MIA, ZAN, CDSN, CCR8, S100P, CDKN2A, LOC124902436, HAMP, AKNAD1, EPO, POTEJ, CAGE1, LRRC74B, CD84, BIN2, MUCL1, ADRA1B, PLA1A, BPIFB1, CCL17, PLGLB2, STAB1, EDN3,
EXTL1, NTSR2, RBBP8NL, FZD1, CXCR5, LY6G6D, CXCR6, RPP40, KCNK15, LMX1A, HOXD10, ACY3, DKK1, LDHC, PRSS33, SLC39A12, GPR101, MISP, SPINK13, DMRTB1, HES2, GPAT2, FGF8, SOX30, OR14J1,
IRX5, LY96, ITGB2, AMPD1, DHRS9, LIMS2, LRFN3, ARL6, RADX, ZNF577, ABRACL, USP42, CPLANE1, JAKMIP2, ERFE, ZNF207, POLM, PMEPA1, SNX8, ZNF511, MAP3K14, OPRL1, OR2A7, NPFF, TUBA1A,
CANX, PHF19, EID2B, PRKCD, PIM1, SULF1, SLC9A2, LDLRAP1, MT1H, PLEKHG3, SEMA3E, ZNF439, DIXDC1, LHX4, MED6, FKBP1B, TRMT112, SEC24A, RPL5, CABYR, PCDH1, APOE, MOB4, ZNF555, ADAM8,
HSD17B1, IFI6, IL4I1, GTF2IRD1, COQ8A, SUMO1, ADCK2, SPIB, CMC2, PATZ1, FBXL13, FUNDC1, ATP5MK, HYOU1, CCDC169, KCNV2

Decreased expression (110):
- CD1D (CD1d molecule)
- LONRF2 (LON peptidase N-terminal domain and ring finger 2)
- MYO7A (myosin VIIA)
- OR3A2 (olfactory receptor family 3 subfamily A member 2)
- MYOZ1 (myozenin 1)
- PABPC5 (poly(A) binding protein cytoplasmic 5)
- DNMT3B (DNA methyltransferase 3 beta)
- DHX8 (DEAH-box helicase 8)
- INO80D (INO80 complex subunit D)
- PDZRN3 (PDZ domain containing ring finger 3)
- STKLD1 (serine/threonine kinase like domain containing 1)
- SERPIND1 (serpin family D member 1)
- XK (X-linked Kx blood group antigen, Kell and VPS13A binding protein)
- SLC4A9 (solute carrier family 4 member 9)
- AVP (arginine vasopressin)
- RGPD1 (RANBP2 like and GRIP domain containing 1)
- SLC22A7 (solute carrier family 22 member 7)
- KYNU (kynureninase)
- SLC10A6 (solute carrier family 10 member 6)
- SLC15A5 (solute carrier family 15 member 5)
- KCNJ4 (potassium inwardly rectifying channel subfamily J member 4)
- OR2AG2 (olfactory receptor family 2 subfamily AG member 2)
- MAMSTR (MEF2 activating motif and SAP domain containing transcriptional regulator)
- ACP4 (acid phosphatase 4)
- CFAP65 (cilia and flagella associated protein 65)
- LGSN (lengsin, lens protein with glutamine synthetase domain)
- GTF2E2 (general transcription factor IIE subunit 2)
- DAPL1 (death associated protein like 1)
- MR1 (major histocompatibility complex, class I-related)
- UTS2B (urotensin 2B)
- S100G (S100 calcium binding protein G)
- ADCY4 (adenylate cyclase 4)
- C1QTNF1 (C1q and TNF related 1)
- GRIN3A (glutamate ionotropic receptor NMDA type subunit 3A)
- INHA (inhibin subunit alpha)
- WFDC8 (WAP four-disulfide core domain 8)
- SCCPDH (saccharopine dehydrogenase (putative))
- MPP3 (MAGUK p55 scaffold protein 3)
- LYG1 (lysozyme g1)
- MTIF3 (mitochondrial translational initiation factor 3)
- CPXM2 (carboxypeptidase X, M14 family member 2)
- CS (citrate synthase)
- BTBD8 (BTB domain containing 8)
- SLC24A4 (solute carrier family 24 member 4)
- C2orf42 (chromosome 2 open reading frame 42)
- HSPA2 (heat shock protein family A (Hsp70) member 2)
- POMGNT1 (protein O-linked mannose N-acetylglucosaminyltransferase 1 (beta 1,2-))
- CTNNB1 (catenin beta 1)
- MAGED1 (MAGE family member D1)
- WDR83OS (WD repeat domain 83 opposite strand)
- ATP23 (ATP23 metallopeptidase and ATP synthase assembly factor homolog)
- EBF4 (EBF transcription factor 4)
- FRMD1 (FERM domain containing 1)
- ZNF324 (zinc finger protein 324)
- PPP1R36 (protein phosphatase 1 regulatory subunit 36)
- KCNJ6 (potassium inwardly rectifying channel subfamily J member 6)
- KDM7A (lysine demethylase 7A)
- NOC2L (NOC2 like nucleolar associated transcriptional repressor)
- RBL2 (RB transcriptional corepressor like 2)
- DCTN5 (dynactin subunit 5)
- GNB1L (G protein subunit beta 1 like)
- CAMK1D (calcium/calmodulin dependent protein kinase ID)
- TMPRSS11E (transmembrane serine protease 11E)
- DPYSL2 (dihydropyrimidinase like 2)
- FAM227A (family with sequence similarity 227 member A)
- METAP1D (methionyl aminopeptidase type 1D, mitochondrial)
- C14orf39 (chromosome 14 open reading frame 39)
- SUGCT (succinyl-CoA:glutarate-CoA transferase)
- HAX1 (HCLS1 associated protein X-1)
- TTC28 (tetratricopeptide repeat domain 28)
- SPICE1 (spindle and centriole associated protein 1)
- TST (thiosulfate sulfurtransferase)
- ABI3 (ABI family member 3)
- HYPK (huntingtin interacting protein K)
- PAQR6 (progestin and adipoQ receptor family member 6)
- H4C13 (H4 clustered histone 13)
- GHRL (ghrelin and obestatin prepropeptide)
- PRELID2 (PRELI domain containing 2)
- TLCD5 (TLC domain containing 5)
- TIMM22 (translocase of inner mitochondrial membrane 22)
- ILF3 (interleukin enhancer binding factor 3)
- MCOLN3 (mucolipin TRP cation channel 3)
- HSPA13 (heat shock protein family A (Hsp70) member 13)
- FBLN5 (fibulin 5)
- FOXJ3 (forkhead box J3)
- RNF214 (ring finger protein 214)
- ZNF383 (zinc finger protein 383)
- SNTB1 (syntrophin beta 1)
- PRPF39 (pre-mRNA processing factor 39)
- DISP2 (dispatched RND transporter family member 2)
- H2BC8 (H2B clustered histone 8)
- TIAM1 (TIAM Rac1 associated GEF 1)
- PDZD7 (PDZ domain containing 7)
- APAF1 (apoptotic peptidase activating factor 1)
- STN1 (STN1 subunit of CST complex)
- SLC35B2 (solute carrier family 35 member B2)
- ARID2 (AT-rich interaction domain 2)
- NAA16 (N-alpha-acetyltransferase 16, NatA auxiliary subunit)
- TENM4 (teneurin transmembrane protein 4)
- RAF1 (Raf-1 proto-oncogene, serine/threonine kinase)
- GUF1 (GTP binding elongation factor GUF1)
- COMMD5 (COMM domain containing 5)
- PRKAB1 (protein kinase AMP-activated non-catalytic subunit beta 1)
- WWP2 (WW domain containing E3 ubiquitin protein ligase 2)
- KDM4B (lysine demethylase 4B)
- SORBS3 (sorbin and SH3 domain containing 3)
- ATP5F1B (ATP synthase F1 subunit beta)
- SLC22A23 (solute carrier family 22 member 23)
- LRRC19 (leucine rich repeat containing 19)
- PHKG2 (phosphorylase kinase catalytic subunit gamma 2)
